Gene list: CPC012 MCF7 24H-BRD-K16290432-10.0
Species: Homo sapiens
Database: Enrichr library LINCS L1000 Chem Pert
Set type: genes differentially expressed after treatment with a drug or compound
Resource: https://clue.io/

Up-regulated or higher (46):
- FOXF1 (forkhead box F1)
- ADH5 (alcohol dehydrogenase 5 (class III), chi polypeptide)
- LDLRAP1 (low density lipoprotein receptor adaptor protein 1)
- MAGOHB (mago homolog B, exon junction complex subunit)
- HAVCR1 (hepatitis A virus cellular receptor 1)
- FAM234B (family with sequence similarity 234 member B)
- CLN3 (CLN3 lysosomal/endosomal transmembrane protein, battenin)
- ADA (adenosine deaminase)
- CEP76 (centrosomal protein 76)
- CASKIN2 (CASK interacting protein 2)
- DTNA (dystrobrevin alpha)
- PTK2B (protein tyrosine kinase 2 beta)
- MOCS2 (molybdenum cofactor synthesis 2)
- RNF34 (ring finger protein 34)
- EI24 (EI24 autophagy associated transmembrane protein)
- CTRB2 (chymotrypsinogen B2)
- CBLL1 (Cbl proto-oncogene like 1)
- PPP1CA (protein phosphatase 1 catalytic subunit alpha)
- AOX1 (aldehyde oxidase 1)
- TRIM13 (tripartite motif containing 13)
- SNCA (synuclein alpha)
- TM4SF1 (transmembrane 4 L six family member 1)
- PIP (prolactin induced protein)
- ACTL7A (actin like 7A)
- PPIA (peptidylprolyl isomerase A)
- CLCNKB (chloride voltage-gated channel Kb)
- GSAP (gamma-secretase activating protein)
- ZPBP (zona pellucida binding protein)
- OCEL1 (occludin/ELL domain containing 1)
- ATRAID (all-trans retinoic acid induced differentiation factor)
- PIP4K2A (phosphatidylinositol-5-phosphate 4-kinase type 2 alpha)
- ASRGL1 (asparaginase and isoaspartyl peptidase 1)
- GABRB3 (gamma-aminobutyric acid type A receptor subunit beta3)
- FOXM1 (forkhead box M1)
- PPP2R5D (protein phosphatase 2 regulatory subunit B'delta)
- ATP6V0E1 (ATPase H+ transporting V0 subunit e1)
- CDHR1 (cadherin related family member 1)
- GRID2 (glutamate ionotropic receptor delta type subunit 2)
- BAZ2A (bromodomain adjacent to zinc finger domain 2A)
- ZRSR2 (zinc finger CCCH-type, RNA binding motif and serine/arginine rich 2)
- TRPM3 (transient receptor potential cation channel subfamily M member 3)
- ERLIN1 (ER lipid raft associated 1)
- PROS1 (protein S)
- PHC1 (polyhomeotic homolog 1)
- DUSP22 (dual specificity phosphatase 22)
- PDE4DIP (phosphodiesterase 4D interacting protein)

Down-regulated or lower (37):
- TOR1A (torsin family 1 member A)
- CETN3 (centrin 3)
- JMJD6 (jumonji domain containing 6, arginine demethylase and lysine hydroxylase)
- EIF4EBP1 (eukaryotic translation initiation factor 4E binding protein 1)
- EED (embryonic ectoderm development)
- GUCY1A2 (guanylate cyclase 1 soluble subunit alpha 2)
- BCAR3 (BCAR3 adaptor protein, NSP family member)
- BSPRY (B-box and SPRY domain containing)
- CD7 (CD7 molecule)
- TEDC2 (tubulin epsilon and delta complex 2)
- KRT8P12 (keratin 8 pseudogene 12)
- ACTB (actin beta)
- PAFAH1B3 (platelet activating factor acetylhydrolase 1b catalytic subunit 3)
- ZNF83 (zinc finger protein 83)
- ADAMTS9 (ADAM metallopeptidase with thrombospondin type 1 motif 9)
- ACTA1 (actin alpha 1, skeletal muscle)
- DUSP3 (dual specificity phosphatase 3)
- AMH (anti-Mullerian hormone)
- AKAP13 (A-kinase anchoring protein 13)
- BFSP2 (beaded filament structural protein 2)
- CENPA (centromere protein A)
- CNTLN (centlein)
- ARL1 (ARF like GTPase 1)
- HCG4 (HLA complex group 4)
- TIMM17B (translocase of inner mitochondrial membrane 17B)
- RNMT (RNA guanine-7 methyltransferase)
- CREBL2 (cAMP responsive element binding protein like 2)
- DAXX (death domain associated protein)
- MYL9 (myosin light chain 9)
- NAXD (NAD(P)HX dehydratase)
- CAPN9 (calpain 9)
- MTCL1 (microtubule crosslinking factor 1)
- ATP6V1D (ATPase H+ transporting V1 subunit D)
- TGFBR2 (transforming growth factor beta receptor 2)
- STAT5B (signal transducer and activator of transcription 5B)
- CNOT4 (CCR4-NOT transcription complex subunit 4)
- FOLH1 (folate hydrolase 1)
